# LIVF001-022

Organism: Homo sapiens
Source: Harmonizome dataset LINCS L1000 CMAP Chemical Perturbation Consensus Signatures
Set type: small molecule perturbation
Association: gene-small molecule associations by differential expression of gene following small molecule perturbation
Measurement: gene expression by L1000 assay

Increased expression (264):
TIMM22, PFKL, P4HTM, GATD3, AOC4P, DNMT3A, KCNMB3, ICOSLG, MAPKAPK2, SAP30L-AS1, ELOB, MTHFD1, CORO7, SLC4A8, TBCE, ATP11A, PNLIPRP1, MTMR14, MUC5AC, CD28, TNFSF4, ZFHX4, FAM110D, PTCH1, TYK2,
PFN1, MTNR1A, ZNF254, HMGXB3, MPZ, RRBP1, PDZD2, ZNF142, OVOL2, ATAD2B, WDR33, TNN, CLIP2, GTF2F2, NCALD, MLH3, FGF1, H2BC3, DDX42, LRCH1, PCNT, NRTN, P2RX4, FMNL1, LZTS3,
ZC3H7A, GP5, PDE3B, C1orf50, PNPLA2, EXO5, SIPA1L3, FTH1, MNX1, SHOX2, MYOC, STXBP6, ZFP36L1, DDRGK1, CDK11A, PTP4A3, CPT1A, PRMT2, RNF216, ATP6V1B1, SLC7A10, H1-4, NTHL1, POFUT2, KCNK3,
GPX1, PPP6R3, RHOB, GALC, EIF3K, MT1X, GALNT10, SUCLG1, ZNF675, MAPK8IP3, H2AC6, BRWD1, FBXW4P1, NKX2-2, IQSEC1, H2BC14, NDUFB1, MCM3AP, ELAPOR1, ITGAL, TPP2, ATP2A3, BMP8B, TELO2, ATP12A,
ADI1, CELA3A, NDUFA6, CDC14A, OR7C1, LRRC75B, TRAPPC10, PRSS1, CCDC85C, MYH10, CDC42BPA, NPHS2, PNMA8A, SH2B1, PPCDC, ZNF208, RRH, ATG10, P2RY1, UBE2G1, HABP2, NOX4, KCNA2, XPO4, PELI2,
H2BC12, FAM76A, HTT, DROSHA, RETREG1, SLC25A11, GPR50, MAVS, RAB11FIP1, NXN, SH3BP1, ITPA, BEAN1, UAP1L1, TTC39A, NME3, ZNF85, RBM4, XKR8, F2RL2, TMEM183A, HAL, TIMCC, SCNN1G, SELPLG,
GP1BA, TOR3A, SH3GL1, UPF1, MTERF4, GPRC5B, C2CD3, DENND1C, EBLN2, NSFL1C, SMURF2, OR12D2, TNFSF18, PNMA2, WRN, DNM2, HOXA10, CLCN7, CCR6, DNAJC2, BCL2A1, PDE3A, TTLL12, MRPL44, CFAP410,
CRYAA, YOD1, GNAQ, FCHSD2, YY1AP1, PROM1, LRRC17, PSORS1C1, CXCL5, NDUFAF5, MRTFA, SEMA5A, HJURP, SBF1, MOGAT2, B4GALNT1, SYNJ1, STX18, IMPDH1, SLC12A9, CIC, LMNA, RBM28, STRN, CEACAM4,
ME1, RAI14, TBXT, PRKAB1, IL37, BMAL1, ARID5A, CCNK, DOK2, SUPT6H, ANK3, EML2, AAMP, PLXDC1, LSM14B, LSS, TPX2, HCLS1, DDT, RAB3GAP2, ZNF512B, GLI3, ITM2C, SLC12A2, PLXNB2,
CSNK1G2, CACNA1D, LSM7, PAM16, THUMPD2, GIPC2, AMPD2, PAPOLA, TBC1D31, GPR137, GMCL1, UQCR11, SH3YL1, CELA3B, DLGAP4, ALPL, DPF3, COX7B, FXR2, INPP5K, COX6B1, GADD45B, MDH2, POLR1D, PLCB4,
ST3GAL6, POMZP3, GABRB3, TRIM62, MAP7D3, SREK1, CUBN, CLDN18, PWP2, GNA12, TSC2, COQ8A, BRPF1, CBLL1

Decreased expression (298):
YME1L1, PGAM1, RNMT, WAC, GTPBP4, PTPN2, ANKRD26, MTPAP, ZNF248, CDC123, ABI1, TMEM47, ITGB1, NR4A2, GDI2, CEP192, MPPE1, ADH5, MMP12, PAGE4, KIF5B, SEH1L, RALBP1, BACE2, RABGAP1,
ABCC9, PREB, IFRD2, EXOSC7, PDCD2, ZFPM2, TEAD3, METAP1, MTREX, ID4, FAM50B, SMCHD1, CEP76, ALPI, CHMP1B, GDF9, SLC25A28, TWSG1, PLCB1, NME1, SAR1A, MYH11, ISG20L2, ABCA6, PSMG2,
AMH, ARHGAP12, YES1, MSRB2, UGDH, PPP2R3A, DMXL1, CTSZ, PCP4, VPS26A, MACROH2A2, SNX1, COL4A5, SELENOP, PRRC2B, SPOCK3, KHDRBS2, G3BP2, DES, MFAP1, CUEDC2, CUL2, SLC2A5, ZNF274, SPAG11B,
MPZL2, CAMK1G, NDN, TARS2, EDDM3B, SS18, DIXDC1, BMI1, GNB3, HMGB3, PAPSS1, ACTR2, TIAM1, SGMS1, PIGO, HDGF, LTBP1, NPTN, CD2BP2, ROCK1, ZNF532, TBC1D1, METTL4, CNTNAP2, HNRNPC,
NOC3L, VAPA, IMPA2, CD1E, PGK1, MYL12B, GRIN2A, GHITM, LCMT2, BMP7, CHD9, RNF128, TMEM87A, TGS1, TCTN3, TAGLN, SULT1E1, KCNJ8, SNRNP200, GNA14, RAN, SLC1A6, CDC5L, MTTP, PRKCB,
ETNPPL, ZNF22, EGR3, HBE1, TPM2, RNF41, ENTPD7, PEX5, RAB11FIP2, PMS1, GSTT1, STRAP, CREB3, TCP11L1, TM2D3, OAZ3, GMEB1, WDR37, PIGV, SHMT2, MBL1P, SEPHS1, PFKP, PCYOX1, SEC14L2,
AFG3L2, NDUFV2, PCDHB12, CNBP, ADCY2, FCRL2, HRK, CRISP1, THNSL1, VPS13C, NAPG, PITRM1, TUBB2A, GDAP1L1, GPKOW, TMED2, STK3, ATOSB, B3GALNT1, CYP7A1, LEMD3, VEZF1, NOVA2, ARMC1, ACTC1,
DEDD, ZNF23, ZNF189, CWF19L1, EIF6, MMP19, KIN, CARD14, RAB40A, TMEM62, LDAH, HSD11B1, FUT9, ZNF778, SIK3, PLIN4, MEF2C, EMC7, TPI1, AFG2B, SLC30A1, LMOD1, DAB1, FGR, SLC14A1,
NCBP2, ZFHX2, NCR3, GPR87, CACNB2, GPR37L1, PRRG3, PPP3CA, SPCS3, TMEM187, SPG11, ACTG2, IFNG, AMOTL2, BTAF1, ST14, ELSPBP1, HNRNPA3, CRYBG2, EIF3I, TM9SF3, GDPD2, TH, HSD17B4, ZBTB5,
TASOR, FABP6, TPSD1, COL4A6, JCAD, FAM13B, PDSS1, BEX4, STEAP1B, CCSER2, DEFA5, RALGPS2, KCND3, TSPAN1, ACADL, APOA1, GPM6A, INSIG2, CNN1, CHM, H2AZ1, RNF4, HPR, TUBGCP4, BYSL,
GAS1, CLTA, HPRT1, CEP55, SERPINB6, IL2, DDOST, SLC9A7, TPD52L1, ENO1, FEM1B, ANGPTL4, NCOA3, DGCR11, PROP1, FAM169A, PRPF18, PLSCR2, PGAP1, TRAPPC13, USP7, BZW1, PSG5, PKP1, CYP4B1,
ATP1B3, MOB1A, TSPAN5, SRPK3, NR2F1, S1PR2, WFDC8, DHX15, SERINC5, TWNK, SAGE1, IMPDH2, MXI1, EDDM3A, ADIRF, CCN5, STAM, CD1B, DBH, ELOC, BRINP1, RASA1, ITGA8
